Set: Fluoxetine-39.6 uM in DMSO-Rat-Primary rat hepatocytes-1d
Species: Rattus norvegicus
Database: Enrichr library DrugMatrix
Set type: genes differentially expressed in rat or human cells and tissues after a compound
Resource: https://ntp.niehs.nih.gov/drugmatrix/

Up-regulated or higher (257):
Hnrnpk, Dsp, Dgat2, Ndrg1, Chordc1, Ppp2cb, Acly, Lamtor1, Rps8, Rpl23, Eef1e1, Dnase2b, Grn, Cisd1, Ntmt1, Skap2, Odc1, Ap1ar, Atp6v1c1, Sod2, Mthfd2, Psph, Amfr, Isg20l1, Btg2,
Nifk, Dennd5a, Gstp1, Cd63, Slc38a2, Rnh1, Ddx27, Manf, Mgmt, Psat1, Mrto4, Rpl32, Map2k1, Anpep, Wbp2, Vdac3, Ddx21, Gpnmb, Rpsa, Ran, Rps15, Stmn1, Maml3, Manba, Ctsd,
Hmga2, Adh1c, Tecpr1, Fads1, Popdc2, Anxa5, Inhbe, Tmem147, Lgals3, Prph, Gem, Cnn2, Vdac2, Hadhb, Wars1, Casp7, Bzw1, Tes, Dio3, Eif2s1, Ubqln1, Eif3h, Yae1, Ccn2, Hspb8,
Slc17a5, Glod5, Bag2, Csde1, Rsad2, Cox6a2, Cnn3, Ube2b, Fbl, Fkbp1a, Gabarap, Eef1b2, Coa5, Vps51, Jtb, UGT1A6, Tpp1, Cfl1, Skic8, Adora3, Eif4ebp1, Pitpnb, Ccng1, Pfdn2, Sat2,
Plat, Wdfy1, Sc5d, Pawr, Tmed10, Creg1, Rpl10a, Fcf1, Sdcbp, Gspt1, Rbpms2, Rps17, Commd6, Pgap6, Ifrd1, Abcf1, Yars1, Cox5a, Acsl4, C1qbp, Eif2s2, Vegfb, Mpp1, Arl8b, Ube2f,
Lars1, Atp6v1a, Canx, Wdr12, Nptxr, Herpud1, Dnajc3, Eef1g, Runx1, Abhd17c, Gtpbp2, Txndc12, Washc5, Egln1, Ybx3, Slc2a1, Banf1, Clta, Dnajb9, Slc39a10, Pum3, Ctsl, Ssr2, Cd44, Mgat3,
Kpna3, Nupr1, Tubb5, Cox17, Rab21, Cdv3l1, Hspa8, G0s2, Sars1, Rpl29, Rab6a, Dot1l, Hnrnpf, Nop58, Mapk6, Nap1l1, Hmox1, Ciao2b, Kcna2, Nme2, Lamtor3, Rps6, RGD1565157, Glmp, Ccdc86,
Pecr, Adm, Npc2, Armcx3, Plin3, Tpm4, Uap1l1, Serp1, Shmt2, S100b, LOC690109, Dclre1a, Pelo, Comtd1, Sec11a, Esam, Dusp2, Tmem50a, Tacr1, Atp6v1f, Klf6, Psmd6, Casp4, Nsa2, Hprt1,
Etf1, Psma2, Dpp7, Nsun2, Chac1, Hspa5, Cnppd1, Atp6v0b, Enc1, S100a10, Asah1, Cuta, Pgam1, Gar1, Rack1, Gars1, Slc3a2, Msmo1, Chchd3, Gadd45a, Atp6ap2, Rnasek, Pdcd2, Rpl6, Npm1,
Rps10, Lamp1, Idi1, Oser1, Rpl10, Rufy1, Stbd1, RGD1561181, Prelid1, Spns1, Med1, Rexo2, Asns, Rps5, Pmvk, Bri3, Iars1, Nudc, Rnps1, Rpl12, Cstb, Hexa, Tceal9, Acy1, Nlgn2,
Mknk1, Comt, Rps3a, Rps11, Atf3, Secisbp2l, Zc3h15-ps3

Down-regulated or lower (343):
A2m, Abcb11, Acaa2, Acadl, Acads, Acadvl, Acta1, Adi1, Adtrp, Auh, Agrn, Ahcy, Ak3, Akr1a1, Akr1c14, Akr1d1, Akr7a3, Alad, Alcam, Aldh3a2, Anp32a, Apcs, Apoa1, Apoa2, Apoc1,
Apoe, Arf4, Arf5, Arhgap8, Arl6ip5, Armc10, Arpin, Asgr1, Atp5f1d, Atp5mc2, Atp5mc3, Atp5pb, Avpr1a, Azgp1, Baat, Babam2, Bcap31, Bmp1, Bsg, Btbd2, C13h1orf115, C1s, C2, C3, C4bpa,
C4bpb, C9, Ca3, Calm2, Calm3, Cavin3, Cd1d1, Cd302, Cdc42, Cdc50a, Cdh1, Cdipt, Cdo1, Ces1c, Cfi, Cidea, Cideb, Cldn3, Clp1, Clu, Cnp, Col18a1, Copb2, Cops6, Cops9,
Copz1, Cox7b, Cp, Cpb2, Cr1l, Crot, Crym, Csrp1, Ctnnal1, Ctsc, Cxcl1, Cxcl11, Cxcl16, Cxcl9, Cxxc5, Cyb5a, Cycs, Cyp1a2, Cyp2c11, Cyp2c22, Cyp2c6, Cyp2e1, Cyp2f4, Cyp3a18, Dab2ip,
Ddi2, Ddx50, Ddx6, Decr1, Dhrs1, Diaph1, Dis3l, Dlc1, Dnpep, Dpp4, Dram2, Dusp3, Dynll1, Ebpl, Echs1, Eci3, Ei24, Emc10, Emc3, Ephx1, Ergic1, F10, F5, Fabp1, Fabp7,
Fbxo9, Fbxw5, Fetub, Fgb, Ftcd, Fth1, G3bp2, Gamt, Gc, Gclc, Gclm, Gda, Gjb1, Glul, Glyatl2, Gsta2, Gstm1, Gsta3, Gstt3, Gypc, Haao, Hadh, Hao2, Havcr1, Helz2, Hmgn1,
Hmgn3, Hp, Hrg, Hsbp1, Hsd17b6, HSD3B, Hspe1, Irf1, Irf7, Itih3, Itih4, Itm2c, Kdelr1, Khk, Pnp, Lamtor2, Lcat, Lcn2, Ldha, Ldhal1, Ldhd, Lhpp, LOC100125365, LOC100910973, LOC120101643,
LOC685548, Lsr, Lurap1l, Lypla2, Lyplal1, Mal2, Maob, Mdh2, Med25, Mgat1, Mgst1, Mif, Mpc1, Mpnd, Mpst, Mrfap1, Mrpl16, Mrpl17, Mrpl43, Mrps12, Mrps16, Msrb1, Mtarc2, Mterf4, Mtpn,
Mtus1, Mxd4, Myh9, Nap1l4, Naxe, Ndufa3, Ndufa5, Nedd4, Nedd8, Nfe2l2, Nipsnap1, Nipsnap3a, Nit1, Nme3, Nqo1, Nr0b2, Nrep, Nudt16l1, Oas1k, Orm1, Pah, Palm2akap2, Pbld1, Pcbp1, Pdia3,
Pdlim1, Pfdn5, Pgls, Pgrmc1, Phlda3, Pigr, Pkdcc, Pkp2, Plbd2, Plg, Plpp2, Pnrc1, Pon1, Prdx1, Prdx2, Prdx4, Proc, Psma1, Psma4, Psma6, Psmb10, Psmb9, Psmc2, Psmd2, Psme1,
Psme2, Ptgr1, Pttg1ip, Pyroxd2, Rab11a, Rarres2, Rbis, Rbp1, Retsat, RGD1564906, Rhoc, Rida, Rnase4, Rnf128, Rnls, Rpl39, Rps19, Rps20, S100a16, Scp2, Sdhd, Selenbp1, Selenof, Selenop, Selenow,
Serpina10, Serpina3c, Serpina3n, Serpinb9, Serping1, Sert1, Sft2d2, Sh3bgr, Shfl, Slc22a18, Slc40a1, Slc4a4, Snrpel1, Snw1, Sod1, Sorbs2, Spcs3, Spp2, Sptbn1, Sqor, Srd5a1, Srsf11, St3gal6, Stap2, Stard10,
Stmp1, Stt3b, Sult1a1, Swi5, Tagln2, Taldo1, Tars1, Tbca, Tcea3, Tgif1, Tgm2, Tm4sf4, Tmed9, Tmem128, Tmem176a, Tmem205, Tmem223, Tpt1, Tram1, Tsen34, Tspan12, Tspan3, Tst, Tubb4b, Txndc15,
Ube2g2, Ube2l6, Ubl3, Ugdh, Ugp2, Ugt2b15, Upb1, Uqcrc2, Urah, Urod, Usp5, Vmp1, Vps9d1, Vtn, Wfdc2, Yipf1, Ywhah
